Organism: Homo sapiens
Source: Harmonizome dataset GEO Signatures of Differentially Expressed Genes for Viral Infections
Set type: virus perturbation
Association: gene-virus associations by differential expression of gene following viral infection
Measurement: gene expression by microarray

Increased expression (300):
SCIN PPP1R27 RPS6KA4 HLA-E PKMYT1 LYZL6 SC5D SCD5 LOC100129917 FOXN3-AS1 OR7E104P MAP3K6 LOC644794 WFS1 SHQ1 IGDCC3 CCDC163 ADGRL1 ZNF135 ESPNL SIRT5 S1PR3 TTLL2 GSTM4 LOC339874
STH SCAMP5 SAMD1 CIMAP3 CACNA1G-AS1 ST3GAL3 RPUSD1 HFE GPR174 TBXA2R LOC780529 LENG1 GYPB AGT ZNF582 TMEM266 SPA17 MKI67 NOS1AP HOATZ HPN USH1G GPAM LOC646482 EBF3
MYO15A NDUFB4 PCSK4 SH3GL3 LINC00654 LTBP2 WNT6 TFAP2A CCDC124 FMOD BRICD5 SMTN SYT1 PIGR FCN2 RET MAGIX CD1B PI3 ACTN2 MPP3 ANP32A-IT1 NXN RAPGEF5 FNDC10
GRM6 RIMS3 TEX11 PFKM RP9P PLG PRKAG3 UNC13B ATP13A4 OR5P2 RPAP1 SGPP2 KCNA1 URGCP LINC00315 AIF1L RBMXL2 AKR1B10 HCP5B NMUR2 DEFA5 MUCL1 CDH11 TP73 STAP2
TMEM185A PCGF2 MGC24103 OCLM FGF13 SLC27A1 DTNA ADGRG2 LOC100132207 CDKN2A PSG6 CFHR2 RNF2 SIGLEC1 TNFSF11 SPATA31A7 RHOJ CXCL12 BOC CALML3 LAMA3 LINC00636 SMCR5 LOC100130051 ACKR5
SPTBN4 PAX2 GFRA2 GOT1L1 KCNJ3 NR1H3 HCG22 SLC38A5 LOC153910 NPRL3 PPIP5K1 GSK3A TPH1 FNDC9 KRT25 BYSL FANCA PEX11A FLJ30064 ROBO2 PRAMEF11 E2F7 LOC400794 UBE2J2 KRT31
CCDC8 HLA-DPB2 PIF1 TSSK4 RCN3 LMNB2 TFAP2E ZNF384 BTBD9 ERMAP LOC283482 TTN-AS1 LOC401317 COX10 MAP1B ABCB8 UBE2T REM1 PMS2P2 ENO3 SVEP1 CRYGD MCC INA F2RL2
NOC4L PCDHB7 SLC30A2 LOC728099 SLC6A11 ZNF479 TMEM222 SIN3B PGAP3 TMEM97 SLC48A1 GABRA5 TM7SF2 SHH KCNIP3 MASP2 ACOX3 LINC02693 LOC100505592 CLCN5 FAM217A SPEF2 ST7L HS3ST2 SCYL1
WFDC2 LOC100996579 ZNF839 CDKL2 BAD SYCP3 FAM47B MTAP MYH15 FAM184A GRIN2D PIGQ SPR SLC7A3 DLGAP2 LOC729870 RASGRF1 MC1R PAK6 C21orf58 TTTY12 DNAJC9-AS1 ABCA17P DNAH9 POTEM
LOC149373 NBPF4 LOC100652770 ITGBL1 CTRL CDC25B MIR3667HG LHX9 ANG UPP2 FAM218A BHLHE22 SLIRP-OT1 CHI3L2 YY2 WDR93 FAM86B1 ZNF778 DSG3 SPACA4 HES2 RUVBL1 PARVA PKNOX2 SEC61A2
SOX7 ACVR2B TCEA2 TLX2 LINC03040 MYOM3 ZAR1 C22orf42 ZNF280A LOC730961 SHISA9 LOC100289058 DMWD PTGER3 AMELX NTRK2 KIAA1549 JRK TMEM86A PAPPA2 LOC100507336 RASSF6 LINC00312 COQ10B CDC42BPB
NPCDR1 DNAL1 MYRIP KDM4A CLTB CCDC171 CFAP410 FHAD1 LILRP2 NFKBIB PAX8 ESR1 SMPD3 DUSP6 RNF32 LOC400622 CDH22 INSL3 C5orf34 CIDEC IMPDH1 TLCD2 TAF10 LOC100996385 DKFZp451B082

Decreased expression (300):
ATOH8, CRABP2, TBX6, DRD2, CCDC71, BAALC, CH25H, MYO7B, ZNF57, HABP2, RO60, PLA2G5, HELT, ZNF519, NTHL1, ADORA1, LOC283861, NEUROD2, H3C7, CLEC4M, E2F1, FLJ25758, DOK5, RNF152, C2orf72,
RND1, SPINK6, FLJ42351, PGAP4, SLC60A2, LOC100240734, ATG9B, DNASE1L3, ZNF436-AS1, FGD1, FOXQ1, CYP8B1, LOC541472, PLA2G4D, OR2B2, SLC22A5, CHIA, KRTAP8-1, SSX4, LINC00582, DEFB127, SPEG, IFI27, BMP5, OR2H4P,
THRSP, CLCA2, LOC100132661, GSTM5, NME9, NEU3, CECR3, DSCAM-AS1, ARSA, RFPL3, SLC26A10P, SLC5A5, PSRC1, PCP2, SLC52A3, SOFU1, DOCK1, LOC100506725, LAMB2, PACRG, DRD5, CFAP184, PGLYRP4, PLCB4, ZDHHC24,
RNF207, KRTAP1-5, NTN1, SLC25A2, HCRT, IL38, LOC100131581, SERPINB10, PLCXD3, EXD2, NAIF1, LOC147004, HOXB9, FLJ21408, LINC00163, GABRB1, MKS1, THNSL2, LOC100130357, TPBG, FAM222A-AS1, ACY3, PRCD, TMEM200A, FZD7,
ALDH1L1-AS2, COL8A2, NIPAL1, LMCD1, MYH13, KIAA1958, ZNF530, GALR2, GABRQ, RHOXF1, SERPINB13, OR2C1, CLDN2, CDC6, TMEM151B, LOC100506804, GPAT2, MPI, MAP3K9, IFNA16, P2RX2, MIR31HG, SAA4, SWINGN, GTSF1,
TDRD10, FLJ46026, RARB, ATP6V1G2, TMEM143, RFX4, NUDT18, LOC100133039, RBPMS, KNG1, ST6GALNAC3, MACIR, ZFP14, IQCC, PRO2964, CACNA1D, FLJ31104, LOC100505570, MTMR8, DAB1, PPP1R3C, LINC02873, ME3, C3orf22, EQTN,
GNAO1, SCAMPER, GPR75, FLJ41757, ATP13A5, NCAN, INSM1, FAM223A, H2BC1, FMO5, STARD9, PAPLN, HSD17B14, RBMS2, WFDC8, RECK, LOC439938, USP44, RAMP2-AS1, PTH1R, LGALS14, TMEM120B, DYNC2I2, LINC02905, LINC02875,
GAST, ISLR, NT5C1B, SPRNP1, IFNA10, ATXN7L2, SRMS, HSF5, COL25A1, LOC340340, ASB3, ZAN, IFNA17, EPS8L1, HOXC12, ERCC6L2-AS1, NINL, TMEM132A, C14orf132, CREB3L1, CTAGE1, SLC7A11-AS1, PRR22, STK33, OK/SW-CL.36,
LOC100505711, CADPS2, CELF2-AS1, SLC7A2, EPDR1, SP6, SEC24B-AS1, TMEM121, STARD13, APOBEC1, CYP4A11, ASB4, ZNF416, TULP2, H4C4, AOC2, IGSF5, DHCR24, LOC729506, LRFN3, ACOT4, FANCB, SYT5, STAC, CMA1,
ATP7B, HEYL, PRO2214, SFRP4, NKAIN2, SNORA37, PANX2, GLI3, OR51J1, S100A13, TMEM132D, PPP3R2, ASAH2B, COL15A1, KITLG, ACOXL, ZNF239, LOC100507156, HOGA1, HTR2A, LINC00607, ELSPBP1, TERT, AK8, LOC100130268,
GREM2, ETV5, CYP4B1, KCNMA1, NOXRED1, PCA3, TAS2R16, HOXB8, RYR1, KCNE1, PNLDC1, C21orf91-OT1, LOC100507351, ZP4, HELLS, BNC2, SETMAR, LINC00572, CDON, ZNF653, CNTF, CRB2, LINC00205, SLC7A14, TECRL,
OR51B2, TSHB, MEG9, ADCYAP1R1, TCTN1, TANC1, CCNB1, LOC283856, H19, HIF3A, KRT2, CSKMT, SAMD13, P4HA2, CDCA3, RAB36, ADAM21, KRT1, GABRA4, CRTC1, WWC2-AS2, ROBO4, TMEM25, LOC646762, GPR63

Gene list: Lassa Fever Virus_4hr_24069471_GSE41300
Study: GSE41300
Link: http://www.ncbi.nlm.nih.gov/geo/query/acc.cgi?acc=GSE41300
